Set: BD-12-CM09_0.1uM
Species: Homo sapiens
Database: Harmonizome dataset NIBR DRUG-seq U2OS MoA Box Gene Expression Profiles
Description: Dose=0.1uM, 3-[({4-[4-({[1-(2-Chlorophenyl)ethoxy]carbonyl}amino)-3-methyl-1,2-oxazol-5-yl]phenyl}methyl)sulfanyl]propanoic acid, Lysophospholipid edg2 (LPA1) Receptor Antagonists;LPAR1 antagonist;Lysophospholipid edg7 (LPA3) Receptor Antagonists;LPAR3 antagonist targeting LPAR1, LPAR3 (Novartis, 10367662)
Link: https://pubchem.ncbi.nlm.nih.gov/compound/10367662
Set type: drug perturbation
Association: gene-drug perturbation associations by differential expression of gene following drug perturbation
Measurement: gene expression by RNA-seq

Increased expression (11):
RPS5 FAM50A VPS28 CCT7 NONO PDXK RPS15 BLVRB RPL32 POLR2F MYL2

Decreased expression (1):
MTFR2
